Organism: Mus musculus
Source: Enrichr library RNAseq Automatic GEO Signatures Mouse
Set type: genes differentially expressed between conditions of a GEO RNA-seq study

Up-regulated or higher (250):
Lmbrd2, Aspg, Vdr, Phyhd1, Slc22a19, Slc9d1, Slc10a5, Bckdha, Hmgcs1, Mcur1, Pm20d1, Reep6, Acp6, Slc16a9, Susd3, Fn3k, 4833439L19Rik, Map3k7cl, Ttc36, Tmem229a, Sfrp1, Ahcyl2, Rab11fip4, Shmt2, Csrp2,
Nat8f6, Aco2, Cyp51, Atosa, Dhtkd1, Map3k15, Bnip3, C8a, Ak4, D2hgdh, Echdc2, Ctsf, Hykk, Etnppl, Gm11992, Slc25a11, Mgat3, Slco4c1, Gstk1, Dnajc12, Spp2, Aldh6a1, Aqp1, Ndufs1, Acsm3,
Atp4a, Slc22a26, Cdkl1, Fahd1, Ftcd, Iqsec2, Pank1, Asah2, Mme, Slc2a5, Smim24, Hadh, Kcnj16, Mep1b, Galnt11, Kcnj1, Fbp1, Akr1d1, Slc22a13, Dhrs3, Ptger3, Slc16a4, Mpv17l, Aifm3, Scn4b,
Adtrp, F13b, Ugt3a2, Tmt1a, Smarca2, Gna14, Acy1, Slc6a20b, Pyroxd2, Mdh1, Acacb, Slc9a3, Enpp2, Tmt1a2, Sord, Pdzd2, Slc6a13, Vwce, Pecr, Slc5a8, Ca14, Mgam, Sema4g, P3h2, Ace2,
Auh, Cyp4a31, Cyp2d9, Ces1d, Ugt3a1, Slc37a4, Suox, Aqp11, Abhd3, Thnsl2, Gpm6a, Abca13, Dpp4, Fah, A4gnt, Slc4a4, Slc22a22, Bsnd, Inmt, Nnt, Macrod2, Slc25a42, Acad12, Atp1b1, Dpys,
Ppp1r1b, Dpyd, Tmem178, Sdha, Pgap6, Smpdl3a, Cmbl, Stard8, Ranbp3l, Coq8a, Csad, Slc19a3, Gcnt1, Ndufv3, Casr, Bkgd, Kl, Hnf1a, Pcsk6, Phkb, Gcdh, C1qtnf3, Cyp2j5, Hlf, Oxct1,
Dcxr, Gm2a, Slc39a8, Upb1, Folr1, Shank2, Tyw3, Akr1c21, Eci3, Rap1gap, Uroc1, Gk, Aldh5a1, Fmo5, Rgl1, Acox2, Gpx6, Arl6ip1, Ift122, Sod2, Bdh1, Akr1c14, Atp6v0a4, Slc9a8, Wfdc15b,
Lypla1, Glb1l2, Pxmp2, Tef, Mep1a, Pcx, Aph1c, Abhd17c, Smpd2, Lrpap1, Miox, Aldh8a1, Isoc2b, Ppp1r1a, Pfkm, Slc12a1, Aspdh, Snx29, Cryl1, Kyat3, Pde4c, Apoc3, Slc25a10, Slc22a28, Slc7a13,
Ankib1, Abat, Pck1, Bco2, Igfals, Prok1, Gldc, Khk, Osbpl8, Acss2, Cyp7b1, Rdh16, Pde9a, Fads6, Mpst, Adhfe1, Esrrg, Nudt19, Phyh, Cyp2j11, Ddc, Mccc2, Sostdc1, Aadac, Vwa8,
Aldob, Acadm, Tspan3, Papss2, Apela, Acad11, Slc25a16, Slc34a1, Aadat, Esr1, Nat8f1, Acad10, Rida, Aldh9a1, Slc22a7, G6pc1, Ech1, Slc22a8, Decr1, Idh2, Pdk2, Acox3, Aacs, Acadsb, Slc16a7

Down-regulated or lower (250):
Lrp8, Pea15a, B4galnt1, Capg, Eif6, Bin1, Esyt1, Tpm3, Kdelr3, Esd, Sertad1, Plpp2, Hmox1, Arl4c, Slc35e4, Tinagl1, Cd2ap, Gprc5a, Plscr1, Rras, Tubb5, Gm5799, Adamts4, Ptpn23, Tacstd2,
Clu, Fxyd5, Tes, Ifrd1, Ptp4a1, Krt18, Bzw2, Lamc2, Blcap, Csrp1, Adamts1, Havcr1, Ca13, Wdr1, Fosl1, Anxa3, Serpine1, Atf3, Rdh11, Lrrc32, Tmsb10, Rin1, S100a11, Sox9, Sh3bgrl3,
Nek6, Cldn4, Tpm2, S100a6, Eepd1, Npm1, Susd1, Krt20, Msn, Chrnb1, Tgfbi, Cd68, Carhsp1, Maoa, Sdc1, Phlda3, Gale, Utp4, Jpt1, Itga3, Ptrh1, Myo9b, Tuba1b, Hgsnat, Clcf1,
Rap2b, Tmbim1, Lgals3, Fosl2, Lmna, Btg1, Tnfrsf1a, Kctd5, Pdgfa, Plp2, Gm15280, Map4k4, Tgif1, Loxl4, Anxa1, Spred3, Flna, Hmga1, Birc3, Serpinb6a, Grp, Itpr3, Flnc, Tagln, Prmt1,
Rras2, Baz1a, Krt8, Parp3, Flot1, Il34, Tubb6, Srxn1, Gpbar1, Cldn1, Smtn, Adam8, F2rl1, Sacs, Capn2, Card14, Myc, Itga5, Fkbp1a, Clic1, Phc2, Sbno2, Vasp, Mast4, Slc25a24,
F3, Plin2, Tnc, E2f4, Jun, Pgs1, Atf5, Tnfrsf22, Pfn1, Tuba1a, Smox, Btg2, Vim, Bak1, Rab31, Ch25h, Fbxo6, Slco2a1, Rtn4, Fgg, Myl12a, Lcn2, Hnrnpa1, Arpc1b, Myh9,
Tnfrsf23, Mical2, Steap1, Epha2, Tpm4, Spp1, Lsr, Gch1, Gm3573, Tmem184b, Ehbp1l1, Klf6, Sf3b3, Xdh, Srd5a1, Cnn2, S100a10, Myof, Pvr, Ctsd, Mvp, Ccn1, Tnfrsf12a, Fga, Vtcn1,
Rasd1, Slc39a1, Nrcam, Plat, Ier2, Akr1b8, Litaf, Cd44, Lrrc59, Mybbp1a, Ckap4, Ybx3, Cd151, Loxl2, Zdhhc18, Map7d1, Plec, Gsta1, Eif4ebp1, Cep85, Tsc22d1, Hspb1, Plaur, Pxdc1, Mt2,
Osmr, Anxa2, Cfl1, Spsb1, Emp2, Arg2, Fblim1, Raph1, Relb, Mt1, Pgm1, Ppan, 1810055G02Rik, Smyd5, Krt19, Hk2, Dysf, Gnl3, Pdlim7, Plekho1, Ppp1r14b, Fgd3, Dusp5, Nfkb2, Phldb1,
Asns, Dcdc2a, Ier5, Itga6, Efhd2, Cldn7, Actn1, Slc7a5, Maff, Ifngr2, Ywhah, Cstb, Tpm1, Las1l, Rnh1, Slc12a4, Pold4, Sfn, Uck2, Ptgfrn, Tuba1c, Morf4l2, Acot9, Pprc1, Nras

Set: G-Csfr C5 Warm Iri GSE152972 1
Study: GSE152972
